CPC006 A375 24H-ursolic acid-70.07
Homo sapiens, Enrichr library LINCS L1000 Chem Pert

Set type: genes differentially expressed after treatment with a drug or compound
Resource: https://clue.io/

Up-regulated or higher (89):
- AGO2 (argonaute RISC catalytic component 2)
- CERS4 (ceramide synthase 4)
- EZH1 (enhancer of zeste 1 polycomb repressive complex 2 subunit)
- CAPN10 (calpain 10)
- CDH3 (cadherin 3)
- ATF2 (activating transcription factor 2)
- YME1L1 (YME1 like 1 ATPase)
- NOTCH1 (notch receptor 1)
- INF2 (inverted formin 2)
- PHKB (phosphorylase kinase regulatory subunit beta)
- ELAVL1 (ELAV like RNA binding protein 1)
- TAF1A (TATA-box binding protein associated factor, RNA polymerase I subunit A)
- MNAT1 (MNAT1 component of CDK activating kinase)
- ARHGEF3 (Rho guanine nucleotide exchange factor 3)
- PTK2B (protein tyrosine kinase 2 beta)
- C2CD5 (C2 calcium dependent domain containing 5)
- GRIK1 (glutamate ionotropic receptor kainate type subunit 1)
- CLDN7 (claudin 7)
- NABP1 (nucleic acid binding protein 1)
- PLS1 (plastin 1)
- NOSIP (nitric oxide synthase interacting protein)
- EPOR (erythropoietin receptor)
- ATXN10 (ataxin 10)
- ALDH3A2 (aldehyde dehydrogenase 3 family member A2)
- CNMD (chondromodulin)
- ENTREP3 (endosomal transmembrane epsin interactor 3)
- NBR1 (NBR1 autophagy cargo receptor)
- NPM3 (nucleophosmin/nucleoplasmin 3)
- PPP1CA (protein phosphatase 1 catalytic subunit alpha)
- CCDC144A (coiled-coil domain containing 144A)
- DYNC2LI1 (dynein cytoplasmic 2 light intermediate chain 1)
- SYK (spleen associated tyrosine kinase)
- POLE2 (DNA polymerase epsilon 2, accessory subunit)
- TAX1BP1 (Tax1 binding protein 1)
- EPN2 (epsin 2)
- APOE (apolipoprotein E)
- ATP11B (ATPase phospholipid transporting 11B (putative))
- TGFB2 (transforming growth factor beta 2)
- LAP3 (leucine aminopeptidase 3)
- CLEC4A (C-type lectin domain family 4 member A)
- CCL25 (C-C motif chemokine ligand 25)
- DTL (denticleless E3 ubiquitin protein ligase adapter)
- CHAC1 (ChaC glutathione specific gamma-glutamylcyclotransferase 1)
- CPD (carboxypeptidase D)
- MRM1 (mitochondrial rRNA methyltransferase 1)
- AKR1C2 (aldo-keto reductase family 1 member C2)
- RTN3 (reticulon 3)
- BTF3P11 (basic transcription factor 3 pseudogene 11)
- RAD50 (RAD50 double strand break repair protein)
- DBH (dopamine beta-hydroxylase)
- KIF18B (kinesin family member 18B)
- EI24 (EI24 autophagy associated transmembrane protein)
- CBLL1 (Cbl proto-oncogene like 1)
- ITM2B (integral membrane protein 2B)
- PRKAG2 (protein kinase AMP-activated non-catalytic subunit gamma 2)
- RAP1GAP (RAP1 GTPase activating protein)
- GTF2H2B (general transcription factor IIH subunit 2B (pseudogene))
- CEP76 (centrosomal protein 76)
- ZNF512B (zinc finger protein 512B)
- CCR9 (C-C motif chemokine receptor 9)
- MTCL1 (microtubule crosslinking factor 1)
- PPFIBP2 (PPFIB scaffold protein 2)
- ARID5B (AT-rich interaction domain 5B)
- GGCX (gamma-glutamyl carboxylase)
- DYNLT3 (dynein light chain Tctex-type 3)
- FBXO9 (F-box protein 9)
- CDC40 (cell division cycle 40)
- DHRS7 (dehydrogenase/reductase 7)
- CCND2 (cyclin D2)
- JPT2 (Jupiter microtubule associated homolog 2)
- AASS (aminoadipate-semialdehyde synthase)
- DNMT3L (DNA methyltransferase 3 like)
- CAPRIN1 (cell cycle associated protein 1)
- SYNGR3 (synaptogyrin 3)
- ATP2C1 (ATPase secretory pathway Ca2+ transporting 1)
- ADCY2 (adenylate cyclase 2)
- ABR (ABR activator of RhoGEF and GTPase)
- CASP6 (caspase 6)
- FSCN1 (fascin actin-bundling protein 1)
- HLF (HLF transcription factor, PAR bZIP family member)
- ITGB1BP1 (integrin subunit beta 1 binding protein 1)
- WASHC3 (WASH complex subunit 3)
- NPM1 (nucleophosmin 1)
- POLD4 (DNA polymerase delta 4, accessory subunit)
- PKP3 (plakophilin 3)
- ING1 (inhibitor of growth family member 1)
- PRDX3 (peroxiredoxin 3)
- OXA1L (OXA1L mitochondrial inner membrane insertase)
- CCND1 (cyclin D1)

Down-regulated or lower (39):
- AAK1 (AP2 associated kinase 1)
- ACOT7 (acyl-CoA thioesterase 7)
- ADGRB3 (adhesion G protein-coupled receptor B3)
- AKR1C1 (aldo-keto reductase family 1 member C1)
- ANKRA2 (ankyrin repeat family A member 2)
- ANO10 (anoctamin 10)
- APOA1 (apolipoprotein A1)
- ARHGAP25 (Rho GTPase activating protein 25)
- ASAP3 (ArfGAP with SH3 domain, ankyrin repeat and PH domain 3)
- AVEN (apoptosis and caspase activation inhibitor)
- BCLAF1 (BCL2 associated transcription factor 1)
- C6orf62 (chromosome 6 open reading frame 62)
- CADM4 (cell adhesion molecule 4)
- CCL22 (C-C motif chemokine ligand 22)
- CETP (cholesteryl ester transfer protein)
- CHL1 (cell adhesion molecule L1 like)
- CHRNA4 (cholinergic receptor nicotinic alpha 4 subunit)
- CRB1 (crumbs cell polarity complex component 1)
- CYP1A1 (cytochrome P450 family 1 subfamily A member 1)
- DNAI2 (dynein axonemal intermediate chain 2)
- DNAJC1 (DnaJ heat shock protein family (Hsp40) member C1)
- DSCC1 (DNA replication and sister chromatid cohesion 1)
- EIF2B3 (eukaryotic translation initiation factor 2B subunit gamma)
- EVA1B (eva-1 homolog B)
- FKBP14 (FKBP prolyl isomerase 14)
- FLJ11292
- FXR1 (FMR1 autosomal homolog 1)
- GFI1B (growth factor independent 1B transcriptional repressor)
- KIFBP (kinesin family binding protein)
- LINC00472 (long independently transcribed non-coding RNA 472)
- LINC00574 (long independently transcribed non-coding RNA 574)
- MAP4K5 (mitogen-activated protein kinase kinase kinase kinase 5)
- MYO1F (myosin IF)
- NTRK2 (neurotrophic receptor tyrosine kinase 2)
- PIGB (phosphatidylinositol glycan anchor biosynthesis class B)
- PNOC (prepronociceptin)
- PPP1R9A (protein phosphatase 1 regulatory subunit 9A)
- RADX (RPA1 related single stranded DNA binding protein, X-linked)
- RFNG (RFNG O-fucosylpeptide 3-beta-N-acetylglucosaminyltransferase)
